CPC010 PC3 6H-trichostatin a-10.0
Homo sapiens, Enrichr library LINCS L1000 Chem Pert

Set type: genes differentially expressed after treatment with a drug or compound
Resource: https://clue.io/

Up-regulated or higher (179):
A4GALT, ABCA5, ABRAXAS2, ACKR4, ADCK2, ADD3, AHCYL2, AKAP8L, AKR1C3, ALAD, ALDH7A1, ANKRA2, AOX1, AP1G2, AP2B1, APBB2, APMAP, APOE, ARHGAP28, ARID1A, ARL4C, ARL4D, ASIP, ATXN2L, AURKB,
BABAM2, BBIP1, BBS1, BCAT1, BTN2A2, C11orf71, C1QA, C1QB, CA12, CA4, CACNA1D, CACNB2, CALD1, CAMK2B, CAPG, CAPN10, CAPN9, CCDC144A, CCDC59, CCKBR, CCNA1, CCND1, CCND2, CD4, CD68,
CD8B, CEACAM1, CEP68, CEP72, CHMP4A, CHRDL1, CIB2, CLCN7, CLU, CMPK1, CNKSR1, COCH, COL18A1, COL1A1, COPS7B, COPS8, CORO1A, CPNE3, CREG1, CRISP1, CRLF3, CTNNA1, CYP2A6, CYP2R1, DCHS2,
DDX52, DHRS12, DHX38, DICER1, DMTN, DNAH3, DNASE1L3, DPM3, DR1, DSG2, DTX2, EDA, EHMT1, EMG1, ENDOU, ENSA, EPS8L1, ERBB3, EXOC7, EXOG, FBXL12, FBXO24, FEN1, FGG, FOXC2,
GABRA6, GADD45A, GINS3, GLP1R, GNAI3, GNB5, GOLGA1, GRK6, GTF2E2, GYPA, H2AZ2, H4C4, HDAC6, HERC6, HIC2, HLA-DRA, HSPH1, HTR5A, IFI44L, IFNW1, IGFBP1, IGHM, ISOC1, JMJD7, KAZN,
KCTD14, KIF18B, KIF5C, LAMA3, LILRA6, MAP3K4, MELK, MIA2, MTERF3, MTMR7, NAXD, NOP14-AS1, NOTCH1, NPHS1, NPM1, NPTN, NR2E3, NRG1, NUDCD3, PAGR1, PATJ, PIN1P1, PLPBP, PLS1, PPIG,
PPP2R5D, PRCP, PROS1, PTK2B, PTMA, PTPRC, PTPRF, PVR, PXMP2, RENBP, RETREG2, REX1BD, SKIC2, SRCAP, STUM, STX1A, TAF7L, TEDC2, TGFB2, THAP12, TMEM97, TSR3, UBE2C, VCAM1, WASHC3,
ZNF443, ZNF451, ZNF512B, ZNF586

Down-regulated or lower (98):
- AASDHPPT (aminoadipate-semialdehyde dehydrogenase-phosphopantetheinyl transferase)
- ACVR1 (activin A receptor type 1)
- ADD3 (adducin 3)
- ADSL (adenylosuccinate lyase)
- AHSP (alpha hemoglobin stabilizing protein)
- ALX3 (ALX homeobox 3)
- AMACR (alpha-methylacyl-CoA racemase)
- APOBEC3G (apolipoprotein B mRNA editing enzyme catalytic subunit 3G)
- ARAP2 (ArfGAP with RhoGAP domain, ankyrin repeat and PH domain 2)
- ARHGAP25 (Rho GTPase activating protein 25)
- ARHGAP32 (Rho GTPase activating protein 32)
- ARHGAP44 (Rho GTPase activating protein 44)
- ARID4B (AT-rich interaction domain 4B)
- ARIH2 (ariadne RBR E3 ubiquitin protein ligase 2)
- ASGR1 (asialoglycoprotein receptor 1)
- B3GALT1 (beta-1,3-galactosyltransferase 1)
- B4GALT7 (beta-1,4-galactosyltransferase 7)
- BAHCC1 (BAH domain and coiled-coil containing 1)
- BBIP1 (BBSome interacting protein 1)
- BHLHE40 (basic helix-loop-helix family member e40)
- BMP6 (bone morphogenetic protein 6)
- BMP7 (bone morphogenetic protein 7)
- CADM4 (cell adhesion molecule 4)
- CCHCR1 (coiled-coil alpha-helical rod protein 1)
- CCL22 (C-C motif chemokine ligand 22)
- CD47 (CD47 molecule)
- CDK5RAP3 (CDK5 regulatory subunit associated protein 3)
- CDKN1C (cyclin dependent kinase inhibitor 1C)
- CGGBP1 (CGG triplet repeat binding protein 1)
- CHD3 (chromodomain helicase DNA binding protein 3)
- CISD1 (CDGSH iron sulfur domain 1)
- CLASRP (CLK4 associating serine/arginine rich protein)
- CLDN7 (claudin 7)
- CROCC (ciliary rootlet coiled-coil, rootletin)
- CSPG5 (chondroitin sulfate proteoglycan 5)
- CUL9 (cullin 9)
- CX3CR1 (C-X3-C motif chemokine receptor 1)
- CXCL2 (C-X-C motif chemokine ligand 2)
- CYP2A7P1 (cytochrome P450 family 2 subfamily A member 7 pseudogene 1)
- DAXX (death domain associated protein)
- DDX3X (DEAD-box helicase 3 X-linked)
- DKK3 (dickkopf Wnt signaling pathway inhibitor 3)
- DMAC2L (distal membrane arm assembly component 2 like)
- DNAJC4 (DnaJ heat shock protein family (Hsp40) member C4)
- DPF2 (double PHD fingers 2)
- DSP (desmoplakin)
- EED (embryonic ectoderm development)
- ELAVL1 (ELAV like RNA binding protein 1)
- ELF5 (E74 like ETS transcription factor 5)
- ELK4 (ETS transcription factor ELK4)
- EPS8 (EGFR pathway substrate 8, signaling adaptor)
- EXOSC4 (exosome component 4)
- FDFT1 (farnesyl-diphosphate farnesyltransferase 1)
- FHL2 (four and a half LIM domains 2)
- FOXG1 (forkhead box G1)
- FXYD7 (FXYD domain containing ion transport regulator 7)
- GABRP (gamma-aminobutyric acid type A receptor subunit pi)
- GABRR2 (gamma-aminobutyric acid type A receptor subunit rho2)
- GNAT1 (G protein subunit alpha transducin 1)
- GNPDA1 (glucosamine-6-phosphate deaminase 1)
- GPHN (gephyrin)
- GTPBP4 (GTP binding protein 4)
- H3C8 (H3 clustered histone 8)
- HFE (homeostatic iron regulator)
- HLA-DMA (major histocompatibility complex, class II, DM alpha)
- HRH3 (histamine receptor H3)
- HROB (homologous recombination factor with OB-fold)
- IFNA2 (interferon alpha 2)
- JMJD6 (jumonji domain containing 6, arginine demethylase and lysine hydroxylase)
- L1CAM (L1 cell adhesion molecule)
- L1TD1 (LINE1 type transposase domain containing 1)
- LINC01565 (long independently transcribed non-coding RNA 1565)
- LYRM1 (LYR motif containing 1)
- METRN (meteorin, glial cell differentiation regulator)
- NIPSNAP1 (nipsnap homolog 1)
- NPBWR2 (neuropeptides B and W receptor 2)
- NRAS (NRAS proto-oncogene, GTPase)
- NUP133 (nucleoporin 133)
- NUS1P3 (NUS1 pseudogene 3)
- NUSAP1 (nucleolar and spindle associated protein 1)
- OGT (O-linked N-acetylglucosamine (GlcNAc) transferase)
- OXCT1 (3-oxoacid CoA-transferase 1)
- PCM1 (pericentriolar material 1)
- PHKB (phosphorylase kinase regulatory subunit beta)
- PMP22 (peripheral myelin protein 22)
- PRDX6 (peroxiredoxin 6)
- PRR15L (proline rich 15 like)
- RAC2 (Rac family small GTPase 2)
- RPN1 (ribophorin I)
- RUVBL1 (RuvB like AAA ATPase 1)
- S100A13 (S100 calcium binding protein A13)
- SEC63 (SEC63 protein translocation regulator)
- SH3BP5 (SH3 domain binding protein 5)
- TFDP1 (transcription factor Dp-1)
- TLCD3A (TLC domain containing 3A)
- TMCO1 (transmembrane and coiled-coil domains 1)
- TSPAN4 (tetraspanin 4)
- VAV3 (vav guanine nucleotide exchange factor 3)
